Gene set: LJP006 HA1E 24H-dasatinib-0.12
Species: Homo sapiens
Database: Enrichr library LINCS L1000 Chem Pert
Set type: genes differentially expressed after treatment with a drug or compound
Resource: https://clue.io/

Up-regulated or higher (59):
ADGRE5, CDKN1B, CEBPD, LITAF, DHFR, ECM1, ABCG1, ABCB1, RGS2, TMSB15A, GAA, ECH1, NPTX1, FANCL, ABCA8, RAB13, BTG1, SULT1A1, C14orf132, DUSP6, CAMK2N1, MAN1C1, EIF3K, ID1, ADIRF,
HOXA5, MMD, PBX1, FCGBP, SERPINF1, NR4A2, CYB561, TXNIP, HSD17B11, CXADR, MAP3K5, SLPI, ASS1, ETV1, TECR, MYH11, HSD17B2, PRKAR2B, CYBA, TRIM14, FBP1, HPGD, TMT1A, DDIT4, BST2,
PLPP2, PRUNE2, TCEA2, PCP4, ETFB, LGALS3BP, GOLGA8H, PYCARD, CDKN1A

Down-regulated or lower (94):
- ACLY (ATP citrate lyase)
- AK4 (adenylate kinase 4)
- ALDH1A1 (aldehyde dehydrogenase 1 family member A1)
- AMIGO2 (adhesion molecule with Ig like domain 2)
- ANPEP (alanyl aminopeptidase, membrane)
- APOA2 (apolipoprotein A2)
- ARF4 (ARF GTPase 4)
- ARG2 (arginase 2)
- ATF3 (activating transcription factor 3)
- ATP6V1D (ATPase H+ transporting V1 subunit D)
- BPGM (bisphosphoglycerate mutase)
- CAV1 (caveolin 1)
- CAV2 (caveolin 2)
- CCL2 (C-C motif chemokine ligand 2)
- CCR7 (C-C motif chemokine receptor 7)
- CD58 (CD58 molecule)
- CFLAR (CASP8 and FADD like apoptosis regulator)
- CRIM1 (cysteine rich transmembrane BMP regulator 1)
- CST1 (cystatin SN)
- CXCL9 (C-X-C motif chemokine ligand 9)
- DESI2 (desumoylating isopeptidase 2)
- DHCR24 (24-dehydrocholesterol reductase)
- DHCR7 (7-dehydrocholesterol reductase)
- DLK1 (delta like non-canonical Notch ligand 1)
- DST (dystonin)
- EDN1 (endothelin 1)
- EGF (epidermal growth factor)
- EIF2S1 (eukaryotic translation initiation factor 2 subunit alpha)
- EMP1 (epithelial membrane protein 1)
- F2RL1 (F2R like trypsin receptor 1)
- FZD6 (frizzled class receptor 6)
- GADD45A (growth arrest and DNA damage inducible alpha)
- GADD45B (growth arrest and DNA damage inducible beta)
- GBP1 (guanylate binding protein 1)
- GRB10 (growth factor receptor bound protein 10)
- HLA-DQA1 (major histocompatibility complex, class II, DQ alpha 1)
- HMGCR (3-hydroxy-3-methylglutaryl-CoA reductase)
- HMGCS1 (3-hydroxy-3-methylglutaryl-CoA synthase 1)
- IER3 (immediate early response 3)
- IGFBP3 (insulin like growth factor binding protein 3)
- IGHM (immunoglobulin heavy constant mu)
- IL32 (interleukin 32)
- IL6ST (interleukin 6 cytokine family signal transducer)
- IL7R (interleukin 7 receptor)
- INSIG1 (insulin induced gene 1)
- ITM2A (integral membrane protein 2A)
- KLHL7 (kelch like family member 7)
- KRT13 (keratin 13)
- KRT14 (keratin 14)
- KRT15 (keratin 15)
- KRT6A (keratin 6A)
- KRT6B (keratin 6B)
- LDLR (low density lipoprotein receptor)
- LMCD1 (LIM and cysteine rich domains 1)
- ME1 (malic enzyme 1)
- MIR22HG (MIR22 host gene)
- MOK (MOK protein kinase)
- MSLN (mesothelin)
- MSMO1 (methylsterol monooxygenase 1)
- NEK7 (NIMA related kinase 7)
- NEU1 (neuraminidase 1)
- NIBAN1 (niban apoptosis regulator 1)
- ODC1 (ornithine decarboxylase 1)
- OXTR (oxytocin receptor)
- P4HA2 (prolyl 4-hydroxylase subunit alpha 2)
- PDGFA (platelet derived growth factor subunit A)
- PDGFC (platelet derived growth factor C)
- PDLIM5 (PDZ and LIM domain 5)
- PLAGL1 (PLAG1 like zinc finger 1)
- PRSS23 (serine protease 23)
- PTHLH (parathyroid hormone like hormone)
- RAB32 (RAB32, member RAS oncogene family)
- RAD23B (RAD23 nucleotide excision repair protein B)
- RDH11 (retinol dehydrogenase 11)
- RHCG (Rh family C glycoprotein)
- RIT1 (Ras like without CAAX 1)
- RRAGD (Ras related GTP binding D)
- S100A2 (S100 calcium binding protein A2)
- SC5D (sterol-C5-desaturase)
- SERPINB13 (serpin family B member 13)
- SERPINB2 (serpin family B member 2)
- SERPINE1 (serpin family E member 1)
- SPRR1A (small proline rich protein 1A)
- SPRR1B (small proline rich protein 1B)
- SPRR3 (small proline rich protein 3)
- SQLE (squalene epoxidase)
- STC2 (stanniocalcin 2)
- TACSTD2 (tumor associated calcium signal transducer 2)
- TLE4 (TLE family member 4, transcriptional corepressor)
- TM4SF1 (transmembrane 4 L six family member 1)
- TNFAIP3 (TNF alpha induced protein 3)
- TRAM1 (translocation associated membrane protein 1)
- TUBB2A (tubulin beta 2A class IIa)
- WWP1 (WW domain containing E3 ubiquitin protein ligase 1)
